Silenced gene: FOXN3
Species: Homo sapiens
Database: CM4AI KOLF21J CRISPRi Gene Perturbation Atlas, Harmonizome

Up-regulated genes (216):
PCDHA3, C3orf80, KLHL6, CCBE1, GPR22, SMPD1, PPIL3, CORO6, SLC8B1, CDC20B, C17orf107, CEACAM21, HAO1, GLT6D1, SCRT2, CBY2, MOBP, PSG3, MAGEB3, ZBTB42, HES5, CYP1A1, IZUMO3, SAP30, PGAM4,
KLF18, MAGEB16, ITGB7, LRRC24, GPBAR1, SPATA9, FBXO43, POLB, SP5, ITGA8, POLR1B, ARL4A, CD19, STRIT1, COXFA4L2, LSR, GJC2, OR10AG1, GSG1, PCDHGB3, RAB11FIP5, EOMES, TMPRSS11A, OR6C75, C7orf57,
CHAMP1, ABCA10, IGFBP1, CLDN22, ZNF169, ST6GALNAC1, NMUR1, PPP1R3G, RIN1, BLID, DEFB1, CTSS, PTH1R, HMGN5, H1-6, SCGN, SCG2, POPDC2, XXYLT1, SC5D, IL23R, SLC25A31, RAVER2, CTAGE1, OR13A1,
SENP7, H4C14, MNX1, NPAS4, DMXL2, ACKR2, ZNF280D, LST1, KCNJ15, WFDC9, SPATA24, NUTM2B, GAGE10, RTP4, BIVM, EPHA10, IFITM10, MSX2, RNASE6, TRIM31, TRH, ALG6, GP5, TMPRSS3, POU2AF2,
TFEB, B3GNT6, IFT46, ZSCAN12, C8orf89, MORN5, RNASE9, DSG3, TMEM219, TMPRSS11F, CTXN1, CTNNAL1, LY6L, PTCRA, SPINT4, KRT77, DBX2, VWA8, PDCD1LG2, CHST5, SPDYE8, SERPINB12, CYGB, ASPM, ADAM20,
CFL2, OLFM4, NEU4, EXD1, LRRC74B, CDYL2, URB2, AGR2, GLYATL1B, IGFBP7, SMCO3, MYO7B, ZNF430, POLR3B, ETDA, GOLGA6B, GLIPR1L2, CFHR3, TRUB1, RANBP3L, ACSBG2, PIWIL2, GPR55, ARMCX5-GPRASP2, MEIOSIN,
SPMAP1, AMER3, BNIP5, TMCO2, OPN5, CPHXL, PLA2G12B, UGT2A1, GPR83, GCM1, SCML4, BTLA, CDH17, METTL21C, KLK14, SLCO1C1, HMX3, KRT81, OR52H1, MMRN1, TAF1L, ZAN, SLC1A7, H2BC11, SCRT1,
CLRN2, KCTD16, ASB17, RNF224, SLC5A8, CD79A, CXCR5, FNDC5, GIPC3, CYP2E1, NPIPB9, POTEE, HRK, CD300LG, IBSP, ZNF366, DLX5, FNTA, RAC1, TYMP, ALOX5AP, PREX1, H3C14, TERF2IP, LRRC26,
TEX35, TRIM11, KLRF2, CCR8, MAGEB1, CELA2A, OSBPL2, MAB21L1, ZNF575, ARHGAP31, MIA2, C7, SPNS3, TAL2, LPAR5, NRAP
